# Moclobemide-266 mg/kg in Water-Rat-Brain-5d

Organism: Rattus norvegicus
Source: Enrichr library DrugMatrix
Set type: genes differentially expressed in rat or human cells and tissues after a compound
Resource: https://ntp.niehs.nih.gov/drugmatrix/

Up-regulated or higher (288):
Prkar2a, Cacna2d3, Usp14, Selenow, Slc12a5, Syt4, C1qtnf4, Msl2, Gldc, LOC690109, Med25, Hprt1, Mrfap1, Mrps5, Mrps33, Alcam, Tmem59l, Ndrg1, Nedd4, Eef1b2, Hnrnpm, Brox, Pecr, Ttc19, Mmp2,
Tubb4b, Wdr13, Tmt1a, Rab6a, Rapgef5, Commd8, Camk2b, Cycs, Btf3, Tsen34, Trim2, Btbd1, Rnasek, Atp6v1c1, Trappc2, Rcan2, Dapk1, Tnks2, Calm3, Scn1b, Phyhip, Mt3, Fads1, Tmem50a, Gpr88,
Ndufa5, Rps20, Napa, Cnot7, Ndufb8, Pfdn1, Egln1, Kctd1, Rnase4, Nomo1, Nme2, Camta2, Sptlc1, Ppp4r3a, Mat2b, Syngr3, Lgi3, Dnaja2, Atrnl1, C18h18orf32, Sec11c, Txn1, Sypl1, Aldh3a2, Glcci1,
Glod5, Cnksr2, Tprg1l, Lrrc4b, Mrps18a, Atp6v1a, Zfp189, Acsl4, Per1, Sub1, Sdcbp, Marchf6, Furin, Pfdn5, B3galnt1, Cops4, Ube2b, Rbm18, Ankrd10, Tbca, Ube2v2, Tm9sf2, Vsnl1, Cops9, Lrrtm1,
Ppp1r1b, Copa, Serbp1, Snrnp27, Penk, Cisd1, Elmod1, Mal2, C1galt1c1, Akt1, Vps29, Scn4a, Ndrg4, Psma4, Fn3k, Arrdc2, Gpm6a, Sort1, Bsn, Snx5, Timm10, Pip5k1c, Zeb1, Phb2, Dusp3,
Arl2bp, Purg, Npm1, Tspan3, Vps51, Gsta2, Nxph3, Uhrf2, Sod2, Mier1, Pdp1, Fez1, Gng3, Srsf11, Nlgn2, Mrps24, Tcp1, Bckdhb, Plk2, Rpl10, Mxd4, Lmbrd1, Reln, Cd63, Arl6,
Ccdc47, Ptpa, Use1, Rbbp7, Zfp330, Hrg, Wbp2, Sec22b, Fos, Btbd6, Prickle1, Arxes1, Atp1a3, Hipk1, Ncln, Vmp1, Fkbp1a, Ppp2r1b, Cul3, Sorbs1, Serpini1, Irf2bpl, Cnn3, Hspe1, Bhlhe41,
Cltc, Canx, Iars1, Rdh14, Smim8, Popdc2, Uba2, Cspg5, Rps10, Mfn2, Dennd5a, Synj1, Dnajc15, Abcf2, Adora3, Slc12a2, Atp6ap2, Rnf10, Cdipt, Wls, Ergic1, Pkp4, Zwint, Plekhg5, Limk1,
Selenof, Myl3, Syt5, Armcx2, Tyrobp, Fam107a, Eif5, Zcchc7, Cs, Rab11a, Napg, Eif4a1, Ythdf3, Scg5, Nek7, Snx3, Atp5mc3, Inhbe, Acly, Ipo7, Atp6v1h, Ncoa1, Rpl12, Ivns1abp, Gstt3,
Scn3b, Smim14, Sv2b, Axin1, Itpa, Trappc13, Trim35, Rps6, Cdc50a, Rhot1, Rgs2, Sephs2, Stmn1, Csrp1, Rpl23, Ccdc136, Bltp1, Cox5a, Extl2, Pitpnb, Cpne9, Pop5, Mast3, Rims1, Ndfip1,
Ywhah, Prdx2, Pgap6, Pcsk1n, Commd10, Mdh1, Mbp, Zfand6, C17h6orf62-ps1, Hnrnpk, Os9, Alpk3, R3hdm1, Rap1gap, Slc6a1, Ank2, Asxl1, Nrep, Ankrd13c, Asic3, Tmem50b, Gpr21, LOC685548, Tmem38a, Ndufs7,
Ndufb5, Ptpn11, Ly6h, Actr10, Rps19, Ciao2b, Pacc1, Rab3a, Acsl3, Sf3b2, Atp5pb, Eef2, Fbxw11

Down-regulated or lower (312):
Abhd14b, Acta2, Acyp1, Adora1, Adra1b, Adra2b, Agrn, Ahdc1, Akap12, Akap8l, Akr1a1, Alas1, Alb, Aldoc, Amfr, Anapc11, Anapc2, Ankfy1, Ap2m1, Apoa1, Appbp2, Araf, Arid2, Arpc1a, Atp13a2,
Atp1b1, Atp5f1a, Atp5mc1, Atp6v0b, Atp6v0e2, Atp7b, Bach1, Bag6, Baiap2, Bap1, Bex3, Bmpr2, Brd2, Bsg, C20h6orf136, Cabp1, Cacnb3, Calm2, Camk2n1, Cbln2, Cbx6, Ccng1, Ccr5, Cdh13, Cdip1,
Cfl1, Chd3, Chgb, Chst2, Clcn1, Cldnd1, Clta, Clu, Cox17, Cox18, Cox7b, Cplx2, Cpne3, Crmp1, Csde1, Ctss, Cul7, Cxxc5, Cyp51, Ddi2, Ddn, Ddx27, Ddx6, Degs1, Dlgap4,
Dync1li2, Dzip3, Edf1, Eif3a, Eif3h, Elfn2, Enpp2, Evi2a, Ewsr1, Fabp1, Fabp2, Fabp7, Faim2, Fam20c, Ar, Fem1b, Foxa3, Fth1, Fyttd1, Galnt2, Gap43, Gapvd1, Gars1, Gatad2b, Gda,
Glul, Gnao1, Gnb1, Gpc1, Gpr85, Gria2, Grin1, Grm3, Gstm5, Hal, Hand1, Hmga2, Hmgb1, Hpca, Hpcal4, Hrh3, Hsbp1, Hspa8, Ibsp, Id2, Id3, Ift38, Igfbp2, Ina, Ip6k1,
Itih3, Itm2c, Kcna2, Kcnb1, Kdm5b, Khk, Klc1, Klc2, Kmt2b, Kpnb1, Lage3, Lamp1, Lamtor3, Lrp1, Luc7l2, Lzts1, Mag, Map1b, Map2k5, Mapk8ip1, Mapt, Marcksl1, Mgll, Mims1, Mmp14,
Mobp, Mpp1, Mrpl18, Mterf4, Mycbp2, Myo9a, Nap1l1, Ncdn, Ndufb10, Ndufb11, Ndufs6, Nedd8, Negr1, Nell2, Nkain4, Nme1, Nnat, Nptn, Nrbp1, Nrbp2, Nrsn1, Nsf, Nsmf, Nudt21, Nudt3,
Olig1, Papss1, Pcdha4, Pcsk7, Pcyt1a, Pde10a, Pebp1, Pex2, Pfdn2, Pgam1, Phldb1, Pip4k2c, Pitpnm1, Pklr, Plekhb1, Pllp, Plpp3, Polr2c, Ppp1ca, Ppp1r18, Ppp1r9b, Ppp2cb, Ppp3ca, Ppp3cb, Prelid1,
Prex1, Prkar1a, Prkcz, Prph, Prrt1, Psenen, Psmb3, Psmb4, Psmc5, Psmd2, Psmd3, Ptgds, Plp1, Ptn, Pts, Puf60, Qki, Rabl6, Ran, Rapgef4, Rasl10b, Rev3l, Rpl21, Rpl29, Rpl32,
Rpl35a, Rps11, Rps3a, Rps7-ps20, Rps8, Rraga, Rtn1, Rtn4, S100a16, S100b, Sae1, Scd2, Scg3, Scoc, Sec61a2, Selenoh, Sert1, Setd1a, Sfxn5, Sgta, Sirt2, Slc17a7, Slc25a3, Slc25a36, Slc25a4,
Slc4a4, Slc6a18, Slc7a9, Smad5, Smim48, Smpd1, Snapc2, Sncb, Snn, Snw1, Sparc, Sparcl1, Spetex2gl1, Spns1, Sptbn1, Sptbn2, Src, Srrm2, Srsf5, Sst, Stard7, Stau2, Stmn2, Strn4, Stx1b,
Sult2a2, Sumo3, Swi5, Syt17, Thra, Thtpa, Tjp1, Tle5, Tmed9, Tmem205, Tollip, Tomm20, Tpsb2, Tpt1, Trak2, Trio, Tspyl4, Ttc7b, Ttyh1, Tuba1b, Tubb2a, Ube2g1, Ubqln1, Uchl1, Unc5a,
Uqcc2, Uqcrh, Usp5, Vdac2, Vps4a, Wsb2, Yars1, Ybx1, Ypel3, Ywhae, Ywhag, Zdhhc20
